Organism: Homo sapiens
Source: Harmonizome dataset LINCS L1000 CMAP Signatures of Differentially Expressed Genes for Small Molecules
Set type: small molecule perturbation
Association: gene-small molecule associations by differential expression of gene following small molecule perturbation
Measurement: gene expression by L1000 assay

Increased expression (40):
1060P11.3, ABHD4, ARNT2, ASNS, CCN1, CD40, CHAC1, CLC, DDIT3, DDIT4, EDEM1, EIF5A, GDF15, GREM1, GZMA, H1-0, H2AZ2, HBD, HSPA1A, HSPA6, INSIG1, KLRK1, LAMP1, LEF1, NEAT1,
OSBPL10, PLIN2, PRDX2, RAD23B, ROBO1, SHC1, SLC2A6, SLC3A2, SLC7A5, SPON2, TRIB2, TRIB3, TSC22D3, UROD, VEGFA

Decreased expression (39):
ACTA2 ASCL1 C2CD5 CD36 COL5A2 CTSZ CXCL8 DEFB1 EMP1 EPB41L4B FST GALNT6 GLUL HAS2 ID4 IFI44 IFI44L IMPA2 KLF10 KRT23 MX2 NFKBIA NLRP2 NPR3 PFKP
PIP PLAGL1 RGCC RHOBTB3 RRS1 SELL SRC SRPX SYNCRIP TENT5A TFF3 TPPP3 YWHAE ZMYND11

Gene list: BRD-K70714754_-666_MCF7_6.0_h_10.0_um
